Set: RPL17
Species: Homo sapiens
Database: Harmonizome dataset CM4AI KOLF21J CRISPRi Gene Perturbation Atlas
Description: ribosomal protein L17. Ribosomes, the organelles that catalyze protein synthesis, consist of a small 40S subunit and a large 60S subunit. Together these subunits are composed of 4 RNA species and approximately 80 structurally distinct proteins. This gene encodes a ribosomal protein that is a component of the 60S subunit. The protein belongs to the L22P family of ribosomal proteins. It is located in the cytoplasm. This gene has been referred to as rpL23 because the encoded protein shares amino acid identity with ribosomal protein L23 from Halobacterium marismortui; however, its official symbol is RPL17. As is typical for genes encoding ribosomal proteins, there are multiple processed pseudogenes of this gene dispersed through the genome. Alternative splicing results in multiple transcript variants. Read-through transcription also exists between this gene and the neighboring downstream C18orf32 (chromosome 18 open reading frame 32) gene. [provided by RefSeq, Dec 2010] (NCBI Entrez Gene Database, 6139)
Set type: gene perturbation
Association: gene-gene perturbation associations by differential expression of gene A following perturbation of gene B
Measurement: gene expression by RNA-seq

Increased expression (773):
PRRC2C, PTPN21, ZSWIM5, RSAD1, NETO2, ATP1B2, MDGA2, COMMD2, NEDD4, UTP23, EFR3A, GPN1, ZNF81, EFNA3, EIF2S1, CORO1B, MED24, FNDC4, ZC3HAV1, RAVER1, CEPT1, TPTE2, ARSJ, KLC3, SERHL2,
SULF1, CNP, CWF19L2, RBM23, SLC25A6, TICRR, GRM7, CDR2L, ATP8A2, TADA3, GLRX3, EOGT, SERINC1, ANKRD26, ATXN2L, HES6, HOOK2, C2CD2, MKRN1, ZNF20, CEP250, NYNRIN, TDP1, DOCK11, FPGT,
SLC8A1, TYW1B, LDOC1, PDE8B, SLIT3, ZNF704, UNC13A, TTLL12, UACA, KCNH7, DIXDC1, MTMR4, IFT52, DNAJC18, ZNF174, SKA3, RNF135, SEPTIN3, TOLLIP, KDM1B, ENTR1, HDDC3, TUBG1, FBXW4, PPP2R5A,
BBIP1, OBI1, SMDT1, TAS2R31, ZNF852, PALS1, MMP23B, IFT140, CMTR2, ZBTB7A, ADAMTS20, ZNF605, METTL22, S100A4, IDI1, MAGEF1, KRABD2, FLT3, ZGPAT, INTS2, PARD6G, POLDIP3, CHML, FMN2, RRN3,
DTL, LETMD1, SLC35F4, SOX5, KRT10, ZNF697, LYRM7, MACROH2A2, MAGI2, DNMT3B, DCUN1D5, ITPR2, CPNE8, MAK, ABI1, EIF4A1, CALD1, OCEL1, UCKL1, TRIM11, MOCS1, KHNYN, CRB1, SRC, VIPAS39,
PRICKLE3, SRR, PIGG, PIGZ, NDRG2, LYRM1, TPRN, BAHD1, ABCC9, SDHAF4, SLC5A6, FMNL1, SOX9, ZNF747, TGFBR3, KIRREL3, ASNSD1, ARHGEF5, ARHGEF4, TANGO2, PLCG1, DYRK1B, LRRTM3, SEMA6D, SCN2A,
PALB2, IAH1, XPNPEP2, RXFP1, IGFBPL1, RBM18, FBXO8, RGL1, ADAMTSL3, BSN, INA, GUCY2C, SNRNP27, B3GALT6, B3GALT5, LIPT2, MNS1, MYOM1, VAMP3, ZNF189, RET, SLC39A3, HINFP, ANKRD34B, C16orf89,
ATF5, ZNF557, USP51, SYNGR3, TTLL3, TTLL6, TTLL7, A1BG, NUDT16L1, PHYHIPL, MCOLN2, SHCBP1, C14orf39, RPUSD3, SH3RF3, ARRDC4, PPP2R3C, ATP8B2, CA10, CA12, NOC4L, ZBTB34, MYRF, LAMC3, ZBTB48,
CABLES1, PDZD7, VDR, MCM9, GSTM3, ZNF37A, CNTNAP3B, PNMA3, SCGB2B2, NOXO1, TIRAP, ZNF462, GPR158, KLRD1, MAP7D1, OSGIN2, SAP30L, ATPAF2, OSBPL2, ASB18, ESRRA, GABRA3, GABRA5, TOB1, GYPC,
PAPPA2, PNCK, NNT, RAB3A, CCDC146, REPS2, TEC, DCUN1D3, RALGAPA1, BMP8A, HNRNPA1L2, CHGB, MID2, FAM13C, ZNF226, SEMA4F, JADE2, RGP1, MLX, SLC2A9, KLHDC7A, APOBEC3F, UBE4B, VGLL3, FAM149B1,
LINGO2, ZAR1, LRRC75B, SPTAN1, TPRA1, PRRC1, PIM3, CAPN6, GTF2B, ANO5, L3MBTL3, SCAMP5, SPATA24, CDRT4, NCDN, FAM228B, KGD4, TRMT13, RAB38, DOK6, ARMC2, LMNTD1, COMMD5, TPP2, IGSF21,
TPRG1L, DLST, SHROOM4, EMILIN2, COL13A1, POC1B-DUSP6, GARIN1B, ODAD2, ECRG4, SHLD1, PCNX4, PGAP6, TMEM35A, STIMATE, TAFA2, CFAP68, DISP3, MAP3K4-AS1, RPS21-DT, GVQW3, C1orf232, RTL10, MARCHF4, H4C4, CMKLR2,
MICOS13, POGLUT3, CENPS, INTS13, RIOX1, PHF24, SPOUT1, ATRN, FAAH, ZNF76, COQ8A, MISP3, SELENOM, OTULINL, PACC1, YAE1, LINS1, TSPOAP1, CBARP, WASHC4, CZIB, CEP162, MVB12B, GGACT, NSDHL,
ERI2, ZSWIM6, PIK3CD, AGA, SPDYE18, ARAP1, ZBTB17, POMZP3, ARHGAP1, CATSPER2, NAAA, NT5C3A, GLA, SGK1, ING3, ING5, TVP23A, TMEM234, CCDC15, SLC25A14, PYCR2, PLEKHO1, NCAN, ZCWPW1, SHC3,
GZF1, RNF157, NKRF, LIPA, GPR160, RBM34, IFIT3, IFT20, PUSL1, PEX3, PEX1, LRFN2, SLC35D1, CAPN14, ELAC1, STRN4, NOXA1, THSD7B, VWCE, BCDIN3D, ITPR3, RBM43, RBM4B, THOC6, GDF3,
NPIPB4, SLC35A1, SYT13, ZBTB21, TOR1AIP2, FAM107A, FBXO27, AP5M1, SPA17, MMD2, MRPL38, ALKBH6, RNF113A, CYP11A1, TLR2, BRSK2, AKR1E2, PHKA1, ZNF579, ZNF578, CCS, COG6, C1QTNF3, OSGEP, CPAMD8,
DLC1, ZFP3, GSS, SLC12A2, RNF24, CREB3L4, GPN2, SARS2, UHRF1, ZSCAN12, SLC6A11, SLC52A3, MTPAP, F2RL1, NPFFR2, ARL2BP, SIGIRR, WDR44, C1orf159, EMX1, TTI2, SMIM24, ZMIZ1, RCOR2, ZBTB8A,
CCAR2, FAM163B, RARA, CD99L2, SPATA6, BAIAP2L2, NEDD9, CCDC184, ZNF426, LRRN3, RASGRP2, NIT2, ZNF143, ISL1, OGT, FCHO1, DENND2A, MRPS14, ZFHX2, MRAS, PROSER3, ALDH3B1, KIF3B, SNAPC4, ENTPD7,
IL15, GABRE, MANSC1, FRRS1L, ZNF134, ZNF133, C14orf93, RSBN1, CALCRL, GAB2, NACAD, FOXH1, TMEM107, LMTK3, MET, MEMO1, APPL2, SLC25A51, CCDC57, C22orf15, PDCL2, NSUN4, ZNF2, ANKRD30BL, CYP27C1,
ARL4A, COL21A1, RAD51D, ZNF248, MPV17L, PXMP2, HEG1, MPV17L2, GRB14, HSD17B12, GTSE1, BTN2A1, SLC13A4, NLRC5, HDAC11, ATP2C2, PLA2R1, HEATR5B, HHLA1, SEC14L2, WDR17, DONSON, ADCY10, PITPNC1, TESC,
ATP7B, PYY, DYNC1I1, USE1, GPR146, SLC7A6, RIN1, EFCAB13, MARK3, ADIPOR2, LGMN, ZNF384, GSTZ1, ACTN2, FAM149A, PCSK7, PCSK6, OTULIN, BEX5, NACC2, PSMB7, FHOD1, TRAPPC6B, PTCH1, OGFR,
ZNF112, NICN1, TP53I3, ZNF839, NGLY1, NKAIN4, UNC50, FKBP11, SYT9, TMEM255B, RAB33B, RAB33A, ITGA8, CDK20, COPS5, MUC4, FAHD1, CHRNA9, FAHD2B, FANK1, IGSF5, UBALD2, ZNF595, NTF3, TTC12,
LIME1, ALKBH1, NANOGP8, CERK, SCARF2, PDAP1, NBN, RNF128, RRM1, EPHA8, RASL11B, NCOA6, CDH23, MYH7B, CYTH1, NFYA, TRIM4, RAB27A, ZFHX3, SCN1B, EEPD1, FANCG, ZNF750, ZNF75D, ZNF512,
IFFO1, TMEM169, PLAC1, NRCAM, ATP10A, ANAPC4, NBPF1, TOMM20, WDR53, EYA1, DEF6, ADAMTS17, FAM199X, STK32A, TBL2, IRX5, MSRB1, CYGB, RHOD, ZNF569, SLC27A1, ST8SIA1, SETD6, SETD7, FEM1A,
ELMOD3, FBRS, TMEM222, PASD1, TFCP2, ZNF395, ZNF394, CREB3, LMCD1, EPPK1, TCF19, MYOZ3, TRMT10A, WNT5B, ZNF397, NUDT22, TFCP2L1, POFUT1, SLC25A23, SELENBP1, LOXL3, LOXL1, WDR24, GALNT4, IFT57,
LETM1, CCDC39, CCDC149, NMU, DENND6B, RNF133, GALR1, RAC2, SYNDIG1, ATG4D, C6orf120, IL2RB, MMP26, LRSAM1, TMEM125, NPIPA7, COQ7, SLC44A5, GPAA1, FST, NT5M, FAXC, TCEAL1, IKZF5, ZNF30,
ZNF34, MCMBP, ATAD3B, TRIB1, EXOC7, VEGFA, NUMA1, SGCD, SH3GL2, ARHGEF26, MAP2K7, ASNS, FAM110D, MPP7, MPP2, TPP1, INTS1, HSPBAP1, FBN2, SGCE, COL5A3, TPK1, CEP72, PLOD1, PAQR8,
RAB8B, FBLL1, PCYT1B, OMA1, ARMCX6, USP30, CCDC28A, MXD3, SMAGP, RADIL, UBIAD1, PUM2, IGSF11, WDR72, NBR1, SUN2, LPAR4, ACTR1A, DHRS7B, ANGEL2, ZKSCAN4, B4GALT7, B4GALT1, HSF1, SPATA33,
WDR74, PIP4K2C, F2R, EXOSC9, SLC24A3, AK8, GDPD1, AGO3, TWF2, ABHD2, ATXN1L, GNG2, PPP6R1, FAM114A1, USPL1, ATP6V1C2, MSANTD1, VPS37C, ANXA3, KCTD2, MMP14, MMP15, IL34, IL32, GATM,
ADGRV1, HRAS, SS18L1, DLG4, TEX30, CD302, BCAS1, PPL, FAM227A, GALNT12, PIK3R5, RASEF, HECW2, TRPM4, POT1, UAP1, RTL8A, FRMD5, SLC25A4, ZMYND8, PALS2, OGDH, TTC9C, CHD1, CCDC25,
CADM2, KCND2, PAICS, AGO2, RNF7, ZNF721, GPM6B, CELF2, RUFY1, SORBS1, ATP11C, UGGT2, SNX6, PSAP, KMT2A, RFX7, RNF111, ADAM23, DDX27, BAIAP2L1, RAP1B, TMEM163, ATP6V0E1

Decreased expression (268):
ZMYND11, COMMD6, PPIG, XYLT1, CERS6, FANCA, FAM184A, NECTIN2, ELP3, PAFAH1B2, TIMCC, FAAP20, NIPA2, ATP6V1E1, PTPRJ, PABPC4, OGA, HERC1, ANKS6, RAB11B, ASAH1, SCG3, GSTO2, TAOK3, CEP55,
PTGES2, RNF41, SRRM1, FARSB, FBXL4, ACADM, NDUFS4, MAPRE2, UBE2F, LCORL, CRTC1, SOX3, CHAMP1, MIMS1, ASF1B, SDHAF2, ZCCHC3, PARP6, SCG5, PATZ1, N4BP1, COX20, TPBG, TNFRSF8, KCNIP1,
HMGN4, COPG1, ZNF345, ZNF695, NT5C, DBN1, GRIN2A, ARSG, HIBADH, C12orf75, MAP7D3, CCNB1, DUSP11, ATG13, NUDCD3, CNN1, UBE2V2, MYEF2, ZNF236, RRAS, WDR37, PITHD1, RSU1, RAD18, NDUFB11,
ADD3, RPL24, NBPF11, PPP2R2D, KDM4C, PCCB, MYOCD, STUB1, PSPH, XNDC1N, TMEM267, BCLAF3, MICOS10, MTARC1, SELENOW, RTL8C, LRATD2, NTAQ1, ELOC, SNU13, ARHGAP19, HIF1AN, CMTM7, SERTAD2, SNX24,
IFI27L2, E2F4, ZDHHC19, MICAL3, CETN3, CRY1, ZNF326, SRSF6, BBS4, HMCN2, DHCR7, TOPBP1, PCBP3, NAA30, BCL10, TBL1XR1, CDK6, MTMR7, UNK, SMARCA1, CDC37L1, TIMM23, MRPL28, ELAC2, LMTK2,
PITPNB, ACBD7, MSL2, GAL3ST4, FSD1L, SLC23A2, EXTL2, COL11A1, ZMYND19, USO1, ACTN4, SLC25A36, JUN, USP39, RGS7, SLC7A3, ZNF215, TXNL4A, ZBED4, RRM2, YY1AP1, COQ5, EED, NANOG, SOD2,
FBXO42, PATL1, CCDC150, PTPN14, HTATIP2, ERCC4, NRL, WDR48, FEN1, DNLZ, FRAT2, FAM193B, PFKM, ERCC5, GDAP1, GSK3A, PAXIP1, DDAH2, CIRBP, XPO5, SNX18, GTF2A1, FAM171B, KLHL29, PLSCR3,
LRRC20, SEC61A2, MED4, SDHA, PABPC1L, CIZ1, ZNF169, GALNT18, RNF114, TMEM184B, RBP1, NCOA2, PSMB6, POP7, RAD51, MSRB2, ALDH16A1, RAB31, PMF1, WDR25, MBP, BTRC, QTMAN, CDK7, LRP1,
TRAPPC6A, VPS26A, ATE1, TK1, AGTRAP, SASS6, SMPD4, WASF3, COMTD1, LMNA, TIMM17B, PIGT, ATP2C1, DYNC2I1, DPP6, MSTO1, HECW1, IMMT, PSMG4, PPP4R3A, ZNF562, APH1A, POLR1H, TPRG1, GTF2F1,
RRP9, HYOU1, NCBP1, CDON, LMAN2, HIGD2A, LYRM4, UBE2T, HMGN2, SLMAP, MARCKSL1, ILF2, RPS26, HEATR5A, GALNT1, SMAP1, DZIP3, DCXR, RPL5, ADCY2, AIG1, UBR3, NOS1AP, TDG, CNOT11,
MIX23, SF3A1, ZFP14, NUP214, PMM2, BRD8, TMEM106C, CRISPLD1, NCOA7, GUK1, SAE1, ALYREF, GALNT7, IP6K2, DEPDC1B, PPP1R10, PLOD2, TCF25
